Gene list: GSE70499_0_v_2_bmal1_mouse
Species: Mus musculus (genes given as human orthologs)
Database: Harmonizome dataset RummaGEO Gene Perturbation Signatures
Description: wt strain/background c57bl/6 /variation sex male age weeks weight gram cage number liver sample collection time vs ko strain/background c57bl/6 /variation bmal1 sex male age weeks weight gram cage number liver sample collection time (RummaGEO, )
Study: GSE70499
Link: https://rummageo.com/term-search?q=GSE70499
Set type: gene perturbation
Association: gene-gene perturbation associations by differential expression of genes across RNA-seq samples from NCBI GEO
Measurement: gene expression by RNA-seq

Increased expression (64):
PRKN, TAFA5, SLC34A2, LPL, CSRP3, GRAMD1B, EVA1C, GREB1, RPL28, OAT, ERBB4, TMC5, LHPP, CDCP1, DTX4, RAB4A, CIB2, PROSER2, NPNT, SERPINA12, DCDC2, MPPED2, TMEM176A, CA5B, CORIN,
SGCZ, CCN4, TOX2, NCKAP5, DNAJA4, SYT1, CNP, SRC, CHIC1, PLA2G12A, CELA1, RARRES1, AGXT, CDKN1A, MOXD1, TMEM176B, CDX4, GRK5, TUBA8, LOXL4, SPRING1, MBOAT1, CD81, HRK, APOH,
HEBP2, C6orf118, AGT, ELFN1, NDRG1, CLDN18, NTRK2, SRGAP3, SMPD2, CRYM, SLC38A1, LRTM1, PER1, PPM1H

Decreased expression (80):
STEAP2 ST6GALNAC4 RAB23 HYCC1 RUFY4 TEAD1 IL17RB CD207 AQP8 SPARCL1 SLC16A7 MR1 S1PR5 CLSTN3 SLC17A2 CXCL13 TIPE3 PRODH2 DYNLL1 POU2AF2 RCAN2 PLAG1 AK4 EMP2 KBTBD11
GCSAM PPL GPAT3 SMIM1 TIAM2 CALN1 RPS13 SYTL1 ACACB COL27A1 MGST3 TMC7 LIPG PTPRC HUNK ALB ARHGAP4 ZDHHC2 BMP7 CYP39A1 EIF4E3 COX7A1 GPC1 DMRT2 RNF186
SPSB4 SMIM22 ENHO PRSS8 KCNK10 REEP5 TMEM51 G6PD TEN1 ADGRG6 SH2D4A AS3MT HES6 ANK3 RASGRP2 VSIG4 MME SLC26A6 SLC35F2 PPP1R1B PROCA1 SERPINE2 TLCD2 BHLHE41 ATG16L2
PDZK1IP1 ZNF248 CDH19 TNFSF10 PRXL2B
